Gene set: BRD-K58407898
Species: Homo sapiens
Database: Harmonizome dataset LINCS L1000 CMAP Chemical Perturbation Consensus Signatures
Set type: small molecule perturbation
Association: gene-small molecule associations by differential expression of gene following small molecule perturbation
Measurement: gene expression by L1000 assay

Increased expression (42):
- PTK2 (protein tyrosine kinase 2)
- VPS28 (VPS28 subunit of ESCRT-I)
- CRYBG2 (crystallin beta-gamma domain containing 2)
- MT2A (metallothionein 2A)
- PRKAR2A (protein kinase cAMP-dependent type II regulatory subunit alpha)
- TESMIN (testis expressed metallothionein like protein)
- RAB11FIP2 (RAB11 family interacting protein 2)
- TAL1 (TAL bHLH transcription factor 1, erythroid differentiation factor)
- ZNF23 (zinc finger protein 23)
- MT1E (metallothionein 1E)
- SYCE1L (synaptonemal complex central element protein 1 like)
- CA3 (carbonic anhydrase 3)
- NMU (neuromedin U)
- SLC25A21 (solute carrier family 25 member 21)
- MARCHF3 (membrane associated ring-CH-type finger 3)
- ANK1 (ankyrin 1)
- SLC43A3 (solute carrier family 43 member 3)
- BDKRB1 (bradykinin receptor B1)
- ZNF250 (zinc finger protein 250)
- CDH13 (cadherin 13)
- CDA (cytidine deaminase)
- DPY19L1P1 (DPY19L1 pseudogene 1)
- ANXA11 (annexin A11)
- SPTA1 (spectrin alpha, erythrocytic 1)
- LYN (LYN proto-oncogene, Src family tyrosine kinase)
- AGTR2 (angiotensin II receptor type 2)
- CUX1 (cut like homeobox 1)
- KLF1 (KLF transcription factor 1)
- GREB1L (GREB1 like retinoic acid receptor coactivator)
- RAD21L1 (RAD21 cohesin complex component like 1)
- ELOVL6 (ELOVL fatty acid elongase 6)
- ZCCHC4 (zinc finger CCHC-type containing 4)
- TMPRSS2 (transmembrane serine protease 2)
- PABPC3 (poly(A) binding protein cytoplasmic 3)
- ST14 (ST14 transmembrane serine protease matriptase)
- SMPDL3A (sphingomyelin phosphodiesterase acid like 3A)
- KRTAP9-9 (keratin associated protein 9-9)
- LPP (LIM domain containing preferred translocation partner in lipoma)
- MED13L (mediator complex subunit 13L)
- NFE2 (nuclear factor, erythroid 2)
- PAQR5 (progestin and adipoQ receptor family member 5)
- TSPAN5 (tetraspanin 5)

Decreased expression (48):
ELP1, SH3BP5, HPRT1, MAT2A, CAMSAP2, TOR1AIP1, DXO, UTP18, BRD2, KLF12, TRIM2, TCTA, GHRHR, SLC35B1, NELFE, CXXC4, CLTA, PCDHGC3, GALNT8, KLKB1, BBX, ABCF1, COL11A2, PENK, RXRB,
DOCK5, DOK2, LAMP5, MNAT1, ENOPH1, MEF2C, FOXG1, TEX13B, ARPP21, EIF4G1, DHX16, RABGAP1, NRG2, TLR4, SUPT3H, PPFIA2, STX6, COPS7B, B3GAT1, CNDP2, COPB2, RIC8B, NGF
